Organism: Mus musculus
Source: Enrichr library RNAseq Automatic GEO Signatures Mouse
Set type: genes differentially expressed between conditions of a GEO RNA-seq study

Up-regulated or higher (250):
0610030E20Rik 2700049A03Rik A130051J06Rik Abca3 Abcc4 AC182748.3 Acot2 Adcy9 Adgb Adgrl2 Akap8l Ankrd11 Ankrd13d Ankrd44 Anp32b Ap2b1 Ap3d1 Appl2 Arhgap18 Arhgap45 Arih2 Arpc3 Arrdc2 Atp13a2 B3gnt2
B430305J03Rik Blmh Bola3 Brwd1 C130050O18Rik C1ra Caps2 Cbx1 Cby1 Ccdc122 Ccdc174 Ccr2 Cd37 Cd93 Cebpd Cep19 Cep250 Cep68 Cerk Chd2 Chrac1 Cirsr Clta Creg2 Csad
Csf3r Ctla2b Cyp20a1 Dab2 Ddx18 Dlg1 Dnaja2 Dnajc28 Dnajc9 Ebag9 Eef1g Ehbp1 Ehmt1 Eif2ak4 Eif4g3 Emilin2 Epb41l2 Eps8l1 Erdr1x Exoc4 F13a1 Fabp5 Fam114a2 Fam193a Fam193b
Fcgr3 Fgr Fkbp15 Fkbp3 Fmo1 Foxred1 Galnt6 Gcnt1 Gdpd5 Gemin8 Ggt5 Gm10300 Gm11425 Gm11478 Gm12258 Gm12543 Gm13241 Gm14239 Gm14288 Gm14419 Gm15542 Gm16238 Gm17137 GM21897 GM21962
Gm26620 Gm42669 Gm43498 Gm4895 Gm5141 Gm6039 Gm6166 Gm8355 Gm9085 Gm9104 Gm9794 Gnai2 Gne Golm1 Gpatch2 Gpcpd1 Gpr65 Gtf2f2 Hmgn1 Hnrnpu Hyi Ica1l Ift57 Igsf6 Il1r1
Il4ra Jtb Kif21b Klhl18 Kri1 Llph Ly96 Lyar Lyl1 Mak16 Man2a2 Map7d3 Marchf1 Marveld1 Mef2c Mllt1 Mmachc Mmgt2 Ms4a4a Mto1 Mtus2 Mycbp2 Nek1 Neurl2 Nfx1
Nicn1 Nlrp1b Nlrp1c-ps Nme4 Nrm Nxpe5 Odf2 Os9 Otud6b Pabir1 Paip2b Pak1ip1 Parp1 Phf3 Pik3r6 Pltp Pou2f1 Ppp1r12a Ppp2r5e Ppwd1 Prdm10 Prpf39 Prr12 Psmd7 Psme3ip1
Ptger1 Qser1 Rabep2 Ralgapa1 Rarg Rcsd1 Relt Retreg3 Rhoq Rassf4 Rmdn1 Rnase4 Rnf19a RP23-389K5.5 Rpl31-ps9 Rpp40 Rtel1 Samsn1 Sbno2 Scaf11 Scyl1 Sdad1 Sin3a Sipa1l2 Slc12a5
Slc13a3 Slc37a3 Slc39a10 Slc39a7 Slc60a2-ps2 Smarcc2 Smg6 Smtnl2 Snapc4 Snhg11 Snrnp35 Spaca6 Spen Ssh2 Stag2 Stat5a Stk10 Stk16 Stk38 Supt6 Svil Taf1b Tatdn3 Tbc1d32 Tbl1x
Tex9 Timm44 Tm9sf3 Tmco1 Tmed9 Tmem62 Trub1 Tulp1 Vars1 Vav3 Vsir Wdr43 Wnk4 Yipf2 Ypel2 Ywhae Zc3h7b Zdhhc6 Zer1 Zfp106 Zfp268 Zfp316 Zfp607a Zfp993 Zswim1

Down-regulated or lower (250):
1110004F10Rik, 2510009E07Rik, 4930526A20Rik, A430005L14Rik, Abcg1, Abhd5, AC125149.3, Acod1, Adgrg6, Adora2b, Adrm1b, Alas1, Alyref, Arf5, Arl6ip6, Arpc4, Art3, Asb4, Atp6ap2, Basp1, Bbs1, BC005537, Bcl2a1d, Bhlhe40, Bnip3,
Bst2, Btg1, C1galt1c1, C3, Cacnb3, Capn12, Cav1, Ccdc200, Ccl12, Ccl2, Ccl4, Ccl7, Ccrl2, Cd200, Cd200r4, Cd47, Cd69, Cdc7, Cdh2, Cdk2, Cdk6, Cebpb, Chchd4, Cipc, Clic5,
Cmpk2, Copz1, Cox5a, Coxfa4l3, Cstf2t, Cxcl10, Cxcl11, Cxcl2, Cxcl3, Cyria, Daxx, Dusp1, Dusp10, Dusp5, Eaf1, Edem2, Efhd2, Eif2s3y, Ero1a, Fbln2, Fbxo8, Fhl3, Flrt2, Flrt3, Fnip2,
Gdf15, Gins2, Gltp, GM10717, GM10721, GM10722, GM10801, GM11168, Gm11225, Gm11878, Gm12250, GM28048, Gm4767, Gm6563, Gm9443, Gng11, Gnpnat1, Gpc1, Gpr132, Gpsm2, Hacd1, Hacd3, Hars1, Heatr5a, Hmga1b,
Hsph1, Ier5, Ifi203, Ifi205, Ifi44, Ifit3b, Ifrd1, Igf2bp2, Il11, Il15, Il15ra, Il1a, IL1F9, Il1rn, Il7r, Irak2, Irf1, Irf2bp2, Irf5, Irgm2, Isg15, Itgb7, Junb, Kctd12, Kdr,
Klf6, Klhl11, Lamp2, Lhx2, Lin52, Llgl1, Lmna, Lrp8, Lysmd3, Mc1r, Mcm10, Metap1, Mier3, Mmp12, Mmp13, Mpc1, Mtfr2, Mtrnr2l7, Myadm, Mylip, Myom2, Mzt1, Necap1, Nfib, Ormdl1,
Osgin2, Osm, Palld, Panx1, Parp10, Pdcl3, Pdgfb, Pgrmc1, Phc2, Phkg1, Phlda1, Pisd-ps1, Plagl2, Plaur, Plekhh1, Plk2, Polr1h, Pou3f1, Prcc, Prdx1, Prkcd, Prl8a1, Psme2, Ptgs2, Ptms,
Qpct, Rad9a, Rap2c, Rbfox2, Rbms3, Rc3h1, Rhob, Rhou, Zfp36, RP23-296K6.1, Rpgrip1, Rsad2, S100pbp, Samd11, Samd4, Samtor, Sap18, Cd36, Sec23b, Selenot, Sft2d1, Sft2d1rt, Skil, Slamf8, Slc23a2,
Slc25a22, Slc25a28, Slc30a1, Slc30a4, Slc35a5, Slc38a2, Slc40a1, Slc7a11, Sppl2a, Spry2, Sqstm1, Src, Ssbp3, Stox2, Syn3, Tlr4, Tmbim6, Tmed7, Tmem132a, Tmem184b, Tnf, Tnfaip3, Tnfrsf1b, Tor1aip1, Tpx2,
Traf1, Trib3, Trim30c, Tspan13, Tspan5, Ttc7, Tusc1, Ube2l6, Uchl1, Usf1, Usp17lc, Usp31, Usp38, Vim, Wdfy2, Wrnip1, Xbp1, Ywhab, Zbtb14, Zbtb6, Zdhhc18, Zfp319, Zfp358, Zfp472, Zfp703

Set: Electrophilic Immunologic Itaconate Derivatives GSE145950 1
Study: GSE145950
